Organism: Homo sapiens
Source: Harmonizome dataset CM4AI KOLF21J CRISPRi Gene Perturbation Atlas
Set type: gene perturbation
Association: gene-gene perturbation associations by differential expression of gene A following perturbation of gene B
Measurement: gene expression by RNA-seq

Increased expression (218):
ACR, CASP4, NOD2, ADTRP, SLC25A45, GSTM5, C6orf58, SIGLEC7, LRG1, ASB10, TOMM20L, SLC4A9, P2RY8, GPR75, TMPRSS11E, CD274, SLC26A9, CLU, KLRK1, CYP2E1, CNTNAP4, GABRA4, ASPG, FLI1, SLC10A5,
DDX53, CYP4B1, NR2F2, CD22, GPD1, DKK2, NLRP3, GALNT5, RNF39, GYS2, TRPV6, EDDM3A, LRRC10B, LCN12, RGPD6, CPB1, CCDC38, PTK6, B3GNT8, AOC1, SLC22A16, SPATA31F3, TLE7, PHF24, SPATS1,
HAO2, OR6N1, BEND2, POM121L2, ANO3, WNT16, RNF227, CATSPERZ, SPATA31H1, SPMAP2, EPCIP, FAM240C, NOTCH2NLB, TEX54, H4C14, CPHXL, CFAP107, PARVG, TUBA4B, ASZ1, IL31RA, TBC1D3L, IRF7, C1orf87, TMEM95,
KLHL38, ACTL10, ACTL8, COX7A1, KCNG2, MSX1, GDF6, GDF7, GPR84, VCX3A, PCK1, CASP14, CCR3, TMEM179, NHLRC4, ZNF597, CLNK, IL1A, ARL13A, TSLIG3A, SIGLEC11, OAZ3, GPR62, CXCR6, CTSS,
C11orf91, PIH1D2, SV2A, CST1, LCNL1, OPRK1, OR5B2, GAB4, MYADML2, FGR, SC5D, SLC11A1, HELT, PCDHGA4, C2CD4A, DRD3, DRD1, ENTPD2, GABRR1, PCDH12, MAB21L3, MAMLD1, AQP6, HUS1B, TAF7L,
ITSN2, SLC6A12, SVOP, ADGRL4, ALAS2, USP17L2, PPEF2, CHRM4, DEFB134, SYT5, TEX26, VMO1, PATE1, ITPKA, ADRA1B, PPP1R3G, ANXA8, MST1R, KCNK18, KCNK15, ITGAX, CCDC70, TMIGD2, CXorf58, DOC2B,
PAG1, PLA2G4E, GPR149, CMTM5, SERPINB8, GPRC6A, MEPE, GBX2, ACSM1, ACLY, TNMD, IL12A, LRRN4, JMJD6, FBXL13, FGD1, ZNF70, MSMO1, MTR, PLA2G2C, SERF1B, TTLL10, NACAD, HIC1, DENND2A,
SLC71A1, NRF1, ANO7, ADI1, ASIC1, CACNB1, RP1, SLC67A2, ZNF624, HES2, TRIM54, AAK1, MEIOC, BICDL1, SMIM12, HMGCS1, UBE2J2, PCBP4, MYBL1, GABARAP, CEP128, FDFT1, COL4A4, ENGASE, PSENEN,
PDE6D, HCN1, CLK1, CNNM2, GAS7, ZZEF1, SARS1, LEPROTL1, CCDC107, ATF5, FBF1, ZNF473, VPS13C, RAB3B, DLC1, RDH11, MDM4, TM2D3

Decreased expression (114):
- SHISAL2A (shisa like 2A)
- MCU (mitochondrial calcium uniporter)
- RPL32 (ribosomal protein L32)
- GYPE (glycophorin E (MNS blood group))
- GSTM2 (glutathione S-transferase mu 2)
- DUSP15 (dual specificity phosphatase 15)
- CLEC19A (C-type lectin domain containing 19A)
- RNH1 (ribonuclease/angiogenin inhibitor 1)
- SLC5A9 (solute carrier family 5 member 9)
- TRDN (triadin)
- GNAZ (G protein subunit alpha z)
- GPRASP1 (G protein-coupled receptor associated sorting protein 1)
- C16orf54 (chromosome 16 open reading frame 54)
- ST8SIA4 (ST8 alpha-N-acetyl-neuraminide alpha-2,8-sialyltransferase 4)
- PANO1 (proapoptotic nucleolar protein 1)
- SLC10A4 (solute carrier family 10 member 4)
- UPP2 (uridine phosphorylase 2)
- LOC105378220
- CPLX1 (complexin 1)
- WEE2 (WEE2 oocyte meiosis inhibiting kinase)
- LOC390937
- MCHR1 (melanin concentrating hormone receptor 1)
- FBH1 (F-box DNA helicase 1)
- EEF1AKMT3 (EEF1A lysine methyltransferase 3)
- SPACA9 (sperm acrosome associated 9)
- TMEM121B (transmembrane protein 121B)
- MPIG6B (megakaryocyte and platelet inhibitory receptor G6b)
- CMKLR2 (chemerin chemokine-like receptor 2)
- H3C7 (H3 clustered histone 7)
- DUSP6 (dual specificity phosphatase 6)
- LINC02798 (long independently transcribed non-coding RNA 2798)
- SPSB3 (splA/ryanodine receptor domain and SOCS box containing 3)
- PYCR1 (pyrroline-5-carboxylate reductase 1)
- CAPN14 (calpain 14)
- ANXA13 (annexin A13)
- HEMK1 (HemK methyltransferase 1, mitochondrial release factors N(5)-glutamine)
- ZFP3 (ZFP3 zinc finger protein)
- PNPLA7 (patatin like domain 7, lysophospholipase)
- LEKR1 (leucine, glutamate and lysine rich 1)
- LOXL4 (lysyl oxidase like 4)
- FCER1G (Fc epsilon receptor Ig)
- ACKR2 (atypical chemokine receptor 2)
- NPIPB15 (nuclear pore complex interacting protein family member B15)
- DACT3 (dishevelled binding antagonist of beta catenin 3)
- IL18 (interleukin 18)
- DCDC2B (doublecortin domain containing 2B)
- PCDHA11 (protocadherin alpha 11)
- TEX12 (testis expressed 12)
- KLHDC8A (kelch domain containing 8A)
- DND1 (DND microRNA-mediated repression inhibitor 1)
- PLCD4 (phospholipase C delta 4)
- MRPS17 (mitochondrial ribosomal protein S17)
- CD8A (CD8 subunit alpha)
- EIF3M (eukaryotic translation initiation factor 3 subunit M)
- DAPL1 (death associated protein like 1)
- DCAF13 (DDB1 and CUL4 associated factor 13)
- TICAM2 (TIR domain containing adaptor molecule 2)
- OMA1 (OMA1 zinc metallopeptidase)
- GNMT (glycine N-methyltransferase)
- SLC2A8 (solute carrier family 2 member 8)
- TCIRG1 (T cell immune regulator 1, ATPase H+ transporting V0 subunit a3)
- ZNF286A (zinc finger protein 286A)
- RPL18 (ribosomal protein L18)
- CD96 (CD96 molecule)
- TSPAN12 (tetraspanin 12)
- SLC35A2 (solute carrier family 35 member A2)
- EIF5A (eukaryotic translation initiation factor 5A)
- KEL (Kell metallo-endopeptidase (Kell blood group))
- FBXL12 (F-box and leucine rich repeat protein 12)
- COPS7B (COP9 signalosome subunit 7B)
- SEPHS1 (selenophosphate synthetase 1)
- CYB561D2 (cytochrome b561 family member D2)
- CYP39A1 (cytochrome P450 family 39 subfamily A member 1)
- EI24 (EI24 autophagy associated transmembrane protein)
- LONP2 (lon peptidase 2, peroxisomal)
- UXT (ubiquitously expressed prefoldin like chaperone)
- RNFT1 (ring finger protein, transmembrane 1)
- SHLD3 (shieldin complex subunit 3)
- ANKRD7 (ankyrin repeat domain 7)
- TMEM263 (transmembrane protein 263)
- TRAFD1 (TRAF-type zinc finger domain containing 1)
- JAG2 (jagged canonical Notch ligand 2)
- TSLIG3B (tRNA splicing ligase complex subunit 3B)
- TSLIG1 (tRNA splicing ligase complex subunit 1)
- SNRNP70 (small nuclear ribonucleoprotein U1 subunit 70)
- IFT57 (intraflagellar transport 57)
- KIAA1143 (KIAA1143)
- SCN7A (sodium voltage-gated channel alpha subunit 7)
- COL4A1 (collagen type IV alpha 1 chain)
- TNFRSF13C (TNF receptor superfamily member 13C)
- DLST (dihydrolipoamide S-succinyltransferase)
- FBP2 (fructose-bisphosphatase 2)
- FGF22 (fibroblast growth factor 22)
- RNF212 (ring finger protein 212)
- ARHGAP31 (Rho GTPase activating protein 31)
- SSR4 (signal sequence receptor subunit 4)
- CCDC28B (coiled-coil domain containing 28B)
- MEX3B (mex-3 RNA binding family member B)
- MYH11 (myosin heavy chain 11)
- REPIN1 (replication initiator 1)
- SAXO2 (stabilizer of axonemal microtubules 2)
- PPIL6 (peptidylprolyl isomerase like 6)
- ACAA2 (acetyl-CoA acyltransferase 2)
- EMSY (EMSY transcriptional repressor, BRCA2 interacting)
- UBE2V2 (ubiquitin conjugating enzyme E2 V2)
- NFATC2 (nuclear factor of activated T cells 2)
- GTF2A2 (general transcription factor IIA subunit 2)
- HNRNPA3 (heterogeneous nuclear ribonucleoprotein A3)
- NUS1 (NUS1 dehydrodolichyl diphosphate synthase subunit)
- TMC7 (transmembrane channel like 7)
- MARCKS (myristoylated alanine rich protein kinase C substrate)
- SH2D3C (SH2 domain containing 3C)
- GAL (galanin and GMAP prepropeptide)
- RNF149 (ring finger protein 149)

Gene list: ATP6AP1
ATPase, H+ transporting, lysosomal accessory protein 1. This gene encodes a component of a multisubunit enzyme that mediates acidification of eukaryotic intracellular organelles. Vacuolar ATPase (V-ATPase) is comprised of a cytosolic V1 (site of the ATP catalytic site) and a transmembrane V0 domain. V-ATPase dependent organelle acidification is necessary for such intracellular processes as protein sorting, zymogen activation, and receptor-mediated endocytosis. The encoded protein of this gene may assist in the V-ATPase-mediated acidification of neuroendocrine secretory granules. This protein may also play a role in early development. [provided by RefSeq, Aug 2013] (NCBI Entrez Gene Database, 537)
